Gene list: GSE41203 ObeseDiabet 6Wks Mm Chip Islets
Species: Homo sapiens
Database: Enrichr library Diabetes Perturbations GEO 2022
Study: GSE41203
Set type: genes differentially expressed in disease samples or models against controls
Resource: https://appyters.maayanlab.cloud/#/Gene_Expression_T2D_Signatures

Down-regulated or lower (172):
DOCK6, CLCN6, CXCL13, ICA1L, FMN1, TIFA, PRKCH, VDR, PDLIM4, SLC26A1, OLFM4, HEPACAM2, KIF12, CHD7, SFI1, PLN, LBP, LCN2, NEFH, PLAC8, NDRG2, GBP2, ANGPTL7, CKB, TOX3,
SYNGAP1, ATP10D, ENO2, NPR1, PLA2G2F, SYTL4, TMOD2, PRSS3, RBP7, SLC25A27, P2RY6, INSRR, CXCR6, DCX, CTRC, CYS1, PPP1R3B, PSMC3IP, PRLR, MYO9A, DACH1, RNF225, ARK2C, TRNP1, GAP43,
ME1, GRIN1, CACNA1A, TGFBI, TDRD6, CHN2, FKBP1B, PGM2L1, PTPRS, CCL5, SLITRK1, GTF3C2, SLC2A2, ALPK1, REG3A, SPARC, TMIGD3, TMEM130, DAPP1, SULF2, DISP2, MTHFR, TMEM45A, PIANP, KY,
MAB21L1, TMC5, SLC40A1, FABP7, RGS4, GPR158, GDAP2, CRYBA2, VTN, ITIH1, ATP2A3, SCN9A, TMEM229B, GBP4, DTX3, PEG3, MGAM, SGCB, MPZL1, LGMN, NPAS2, MYO3A, PDGFRL, SLC39A8, FADS2,
CACNA1C, FBXL2, SLC37A1, CNTN1, PYROXD2, EYA1, KLRC1, GREB1, LUZP2, VSIG2, RTKN2, CXCL9, MAP3K15, CXCL10, KCNRG, EPM2A, NUP93, CNOT8, NLRC5, AKAP13, ZDHHC22, SLC41A3, MASP2, NNT, GNAO1,
MIA, OGDHL, STXBP1, CAMTA1, ACTC1, CCR2, KCNH6, CYTL1, ARHGAP36, NOXA1, CERKL, RARRES1, CBLN4, CATSPER2, FAM163A, ANKRD55, SPOCK1, RIMBP2, KCNK16, SCN1B, CNTFR, PCLO, C4B, NPEPL1, LGALS9,
CSMD2, ITIH4, S100A4, KLHL33, OAS2, UCN3, CROT, KANSL1, PPP2R5C, FAM107A, CCDC68, CNNM1, PGLYRP1, TNFRSF18, EDIL3, PPP1R1A, EML5, INPP4B, MYL9, GBP3, IL18BP, NPY
